Gene set: Immune-Centric Exploration Brca2 Germline GSE141142 2
Species: Homo sapiens
Database: Enrichr library RNAseq Automatic GEO Signatures Human
Study: GSE141142
Set type: genes differentially expressed between conditions of a GEO RNA-seq study

Up-regulated or higher (250):
ABHD11 AC118758.1 AC243587.1 ACTN4 AL590762.6 ALDH7A1 ANLN AP002884.2 ARHGAP11A ARHGAP29 ASAP2 ATP2C2 AURKA BAIAP2 BANF1 BCAM BEX1 BRD7 CAPN9 CASKIN1 CBX3 CCDC178 CCT4 CD24 CD2AP
CDC25A CDCA5 CDCA7L CDCA8 CDH1 CDK1 CDK13 CDK16 CENPF CFDP1 CGN CHMP4B CKB CLDN2 CLDN3 CLDN4 CLDN7 CLRN1 CLSTN1 CMSS1 CNGB3 CRIP2 CTTN CYCS DAG1
DDX21 DENR DNAH11 DPM1 DSG2 E2F1 EBNA1BP2 EEF1E1 EFNB2 EIF1AX EIF2S2 EIF3B EIF5B EMX2 ENAH ENY2 EPB41L4B EPB41L5 EPCAM EPHA7 ERBB2 ERICH5 FBL FXR1 GATAD2A
GCSH GGT6 GINS2 GNAZ GPR179 GRHL2 GRIA2 GTF2IP13 H1-0 H2AC11 H2AC12 H2BC18 H2BC27P H3C14 H3C15 HDAC11 HDGF HIF3A HMGA1 HMGB1 HMGB2 HMGB3 HMGCR HMGN2P5 HMGN2P6
HMGN3 HMGN5 HNRNPA2B1 HNRNPR HS6ST1 HSPA9 HSPD1 HSPE1 IFT57 IFT74 IRF6 ISOC1 ITGB8 ITIH6 JUP KCNH2 KCTD1 KDM1A KIAA1958 KIF4A KIF5C KLHL23 KRCC1 KRT18 KRT8
LAPTM4B LIPT2 LRP5 LRRCC1 MATCAP2 MCM3 MEOX1 MKI67 MORC2 MPLKIP MRPL32 MRPS5 MT-ATP8 MT-CO2 MT-ND4 MTA3 MTCL2 MYBBP1A MYCN MYH14 NAA30 NDC80 NDP NUCKS1 NUCLEOLIN
NUSAP1 OVOL1 PAIP1 PARD6B PCNP PDAP1 PDCD5 PES1 PHACTR4 PITPNM3 PNO1 POLE3 POLR1F PPP2R3A PPP5C PRELID1P4 PRKCSH PRPF40A PRPF6 PRSS8 PSIP1 PTMS PTPRF RAD21 RBBP7
RBM27 RERE RNPS1 RP1-27O5.3 RP11-1275J23.3 RP11-22B23.1 RP11-255H23.2 RP11-641D5.1 RP11-673C5.1 RP11-834C11.12 RP5-972B16.2 RP9 RPIA RSRC1 RUMY2 RXFP1 SAP18 SCML2 SEM1 SET SF3A3 SINHCAF SLC28A2 SMARCE1 SMC1A
SMC2 SMC3 SNRNP27 SNRPD1 SNRPG SPATA31A7 SPINT1 SPINT2 SQLE SRP14 SSBP1 SSRP1 ST13 STEEP1 STIP1 STMN1 SUN1 SYAP1 SYF2 TMEM97 TOP2A TOX3 TPD52 TPRXL TRMT10C
TRUB1 TSPAN7 TXLNG UBE2V2 VEGFA WNK3 WNT9A YES1 ZBTB10 ZCCHC17 ZFP91-CNTF ZNF257 ZNF285 ZNF492 ZNF618 ZNF626 ZNF681 ZNF709 ZNF714 ZNF724 ZNF727 ZNF8-ERVK3-1 ZNF853 ZNF876P ZNF93

Down-regulated or lower (250):
ACSM5, ADA2, ADAP2, ADH1A, ALOX5AP, ANKRD44, APBB1IP, APOC1, APOC2, APOE, ARHGAP15, ARHGAP25, ARHGAP9, ARRDC5, ASS1P1, ATG7, ATM, ATP5MC2P3, BACH1, BIN2, BLK, BLNK, BTK, CCR2, CCR4,
CCR5, CD180, CD1C, CD1E, CD2, CD300LF, CD33, CD3D, CD3E, CD4, CD40LG, CD48, CD52, CD53, CD79A, CD80, CD84, CD8A, CD96, CEBPA, CH17-224D4.1, CH17-472G23.4, CIDEC, CLN8, CORO1A,
CSF2RA, CTD-2192J16.24, CYBB, CYP27A1, CYTH4, DAZL, DMXL2, DOCK10, DOCK2, DOCK8, DOK3, DOP1B, DPEP2, EEF1B2P1, ERAP2, FAM78A, FCGR2B, FCMR, FCRL5, FGD3, FLT3, FMNL1, FPR3, GAB3, GOLGA5P1,
GPCPD1, GPD1, GPR174, GPR65, GSAP, GVINP1, HLA-DMB, HNRNPA1P70, HNRNPA3P15, HNRNPA3P2, HTR7, IFNAR2, IGHA2, IGHG2, IGHJ3, IGHM, IGHV1-24, IGHV3-15, IGHV3-21, IGHV3-33, IGHV3-47, IGHV3-53, IGHV3-73, IGHV3OR16-9, IGHV5-51,
IGKJ2, IGKJ4, IGKV1-12, IGKV1-5, IGKV1D-42, IGKV1OR22-1, IGKV1OR9-1, IGKV2-28, IGKV3-15, IGKV4-1, IGLJ2, IGLL5, IGLV1-44, IGLV2-11, IGLV2-14, IGLV2-23, IGLV2-5, IGLV2-8, IGLV3-21, IGLV8-61, IKZF1, IL10RA, IL18, IL2RG, IL7R,
INPP5D, INSYN2B, IRF4, IRF8, ITGAL, ITGAM, ITGAX, ITGB2, JAML, JCHAIN, KCNA2, KCNA3, KCNAB2, KLRG1, KYNU, LAIR1, LAT2, LAX1, LCP2, LILRA4, LIPA, LPXN, LY9, LY96, LYZ,
MATK, MCOLN2, MICAL1, MPEG1, MS4A1, MYO5A, NCF1, NCKAP1L, NFAM1, NPL, NR1H3, OTOA, P2RX5, P2RY10, P2RY13, PARP15, PARVG, PAX5, PIK3CG, PIK3R5, PKD1L2, PLA2G7, PLEK, PLIN1, PRKCB,
PSTPIP1, PTAFR, PTK2B, PTPRC, PTPRCAP, RAC2, RASAL3, RASGRP3, RBP4, RGL1, RP11-142C4.5, RP5-1053E7.3, RUBCNL, SASH3, SCO2, SCTR, SFMBT2, SH2D1A, SIGLEC1, SIGLEC8, SLAMF6, SLAMF7, SLC37A2, SLC7A7, SLC9A9,
SLCO2B1, SLFN12L, SMG1P1, SP140, SPI1, SPN, SYNJ1, TBXAS1, TDRD15, TEP1, TFEC, THEMIS, TLR10, TLR4, TLR6, TMC8, TMEM156, TNFRSF13B, TNFRSF14, TRAJ1, TRAJ10, TRAJ11, TRAJ13, TRAJ17, TRAJ18,
TRAJ2, TRAJ21, TRAJ22, TRAJ3, TRAJ31, TRAJ33, TRAJ36, TRAJ37, TRAJ45, TRAJ47, TRAJ5, TRAJ50, TRBC2, TRGV1, TRPM2, TTC39C, TYRO3P, UAP1L1, UBASH3A, VASH1, VAV1, VNN2, WAS, WASHC4, WDFY4
